Gene list: CPC012 HCC515 6H-spb02303-10.0
Species: Homo sapiens
Database: Enrichr library LINCS L1000 Chem Pert
Set type: genes differentially expressed after treatment with a drug or compound
Resource: https://clue.io/

Up-regulated or higher (61):
- COL4A1 (collagen type IV alpha 1 chain)
- NKAPD1 (NKAP domain containing 1)
- CDKN2D (cyclin dependent kinase inhibitor 2D)
- ELK4 (ETS transcription factor ELK4)
- DEFB1 (defensin beta 1)
- FLJ42627 (uncharacterized LOC645644)
- DDB2 (damage specific DNA binding protein 2)
- APC2 (APC regulator of Wnt signaling pathway 2)
- PIK3C3 (phosphatidylinositol 3-kinase catalytic subunit type 3)
- HLF (HLF transcription factor, PAR bZIP family member)
- C19orf53 (chromosome 19 open reading frame 53)
- ECEL1 (endothelin converting enzyme like 1)
- APBB2 (amyloid beta precursor protein binding family B member 2)
- BTD (biotinidase)
- KRT10 (keratin 10)
- EXOSC9 (exosome component 9)
- GADD45B (growth arrest and DNA damage inducible beta)
- ABCA4 (ATP binding cassette subfamily A member 4)
- CDK10 (cyclin dependent kinase 10)
- PRPF4 (pre-mRNA splicing tri-snRNP complex factor PRPF4)
- ADCY2 (adenylate cyclase 2)
- EPS15 (epidermal growth factor receptor pathway substrate 15)
- CD300A (CD300a molecule)
- CDKL3 (cyclin dependent kinase like 3)
- BRAP (BRCA1 associated protein)
- TANK (TRAF family member associated NFKB activator)
- GHR (growth hormone receptor)
- ACVR1 (activin A receptor type 1)
- GRN (granulin precursor)
- ABI2 (abl interactor 2)
- ARIH1 (ariadne RBR E3 ubiquitin protein ligase 1)
- AP3D1 (adaptor related protein complex 3 subunit delta 1)
- ARHGAP19 (Rho GTPase activating protein 19)
- HLA-DRA (major histocompatibility complex, class II, DR alpha)
- ASPH (aspartate beta-hydroxylase)
- AGO2 (argonaute RISC catalytic component 2)
- AKT1 (AKT serine/threonine kinase 1)
- GTPBP1 (GTP binding protein 1)
- ZC3H7B (zinc finger CCCH-type containing 7B)
- COCH (cochlin)
- PLCE1 (phospholipase C epsilon 1)
- PAX4 (paired box 4)
- ELOVL2 (ELOVL fatty acid elongase 2)
- GAPDH (glyceraldehyde-3-phosphate dehydrogenase)
- CILP (cartilage intermediate layer protein)
- NPHP4 (nephrocystin 4)
- GTF2H3 (general transcription factor IIH subunit 3)
- PSMB8 (proteasome 20S subunit beta 8)
- ERAL1 (Era like 12S mitochondrial rRNA chaperone 1)
- AASS (aminoadipate-semialdehyde synthase)
- SIRT3 (sirtuin 3)
- ARHGEF3 (Rho guanine nucleotide exchange factor 3)
- DSP (desmoplakin)
- CPD (carboxypeptidase D)
- ACO2 (aconitase 2)
- BIRC2 (baculoviral IAP repeat containing 2)
- CDC42EP1 (CDC42 effector protein 1)
- COLGALT2 (collagen beta(1-O)galactosyltransferase 2)
- PHKA1 (phosphorylase kinase regulatory subunit alpha 1)
- SLC30A10 (solute carrier family 30 member 10)
- PLS1 (plastin 1)

Down-regulated or lower (28):
- ERLIN1 (ER lipid raft associated 1)
- CLN3 (CLN3 lysosomal/endosomal transmembrane protein, battenin)
- PPP2R5D (protein phosphatase 2 regulatory subunit B'delta)
- B9D2 (B9 domain containing 2)
- P4HA2 (prolyl 4-hydroxylase subunit alpha 2)
- HLA-DRA (major histocompatibility complex, class II, DR alpha)
- FAM149B1 (family with sequence similarity 149 member B1)
- UBE3C (ubiquitin protein ligase E3C)
- HS3ST1 (heparan sulfate-glucosamine 3-sulfotransferase 1)
- CDC14B (cell division cycle 14B)
- APMAP (adipocyte plasma membrane associated protein)
- SMYD3 (SET and MYND domain containing 3)
- CD24 (CD24 molecule)
- ITCH (itchy E3 ubiquitin protein ligase)
- ATG12 (autophagy related 12)
- MELK (maternal embryonic leucine zipper kinase)
- CALM1 (calmodulin 1)
- HEMK1 (HemK methyltransferase 1, mitochondrial release factors N(5)-glutamine)
- CCL18 (C-C motif chemokine ligand 18)
- ENPP1 (ectonucleotide pyrophosphatase/phosphodiesterase 1)
- CACNA1I (calcium voltage-gated channel subunit alpha1 I)
- ZSCAN18 (zinc finger and SCAN domain containing 18)
- GJB3 (gap junction protein beta 3)
- EPHX2 (epoxide hydrolase 2)
- TMEM230 (transmembrane protein 230)
- EI24 (EI24 autophagy associated transmembrane protein)
- PMS2P5 (PMS1 homolog 2, mismatch repair system component pseudogene 5)
- RASA1 (RAS p21 protein activator 1)
